Organism: Mus musculus
Source: Enrichr library HDSigDB Mouse 2021
Set type: gene signatures collected for Huntington's disease research
Resource: https://www.hdinhd.org/

Genes (95):
- Acta1 (actin alpha 1, skeletal muscle)
- Adcyap1 (adenylate cyclase activating polypeptide 1)
- Arhgap6 (Rho GTPase activating protein 6)
- Ass1 (argininosuccinate synthetase 1)
- Atp2b4 (ATPase, Ca++ transporting, plasma membrane 4)
- Baiap3 (BAI1-associated protein 3)
- Brinp3 (bone morphogenetic protein/retinoic acid inducible neural specific 3)
- Brs3 (bombesin-like receptor 3)
- Camk2d (calcium/calmodulin-dependent protein kinase II, delta)
- Cartpt (CART prepropeptide)
- Cbln4 (cerebellin 4 precursor protein)
- Ccdc85a (coiled-coil domain containing 85A)
- Cdh12 (cadherin 12)
- Chst8 (carbohydrate sulfotransferase 8)
- Crh (corticotropin releasing hormone)
- Crlf1 (cytokine receptor-like factor 1)
- Cyp19a1 (cytochrome P450, family 19, subfamily a, polypeptide 1)
- Cyp2s1 (cytochrome P450, family 2, subfamily s, polypeptide 1)
- Dapl1 (death associated protein-like 1)
- Dgkk (diacylglycerol kinase kappa)
- Dnah14 (dynein, axonemal, heavy chain 14)
- Epb41l4b (erythrocyte membrane protein band 4.1 like 4b)
- Fap (fibroblast activation protein)
- Fcrlb (Fc receptor-like B)
- Fndc9 (fibronectin type III domain containing 9)
- Frmpd2 (FERM and PDZ domain containing 2)
- Gabra3 (gamma-aminobutyric acid type A receptor subunit alpha 3)
- Gabra5 (gamma-aminobutyric acid type A receptor subunit alpha 5)
- Gabrq (gamma-aminobutyric acid type A receptor subunit theta)
- Galntl6 (UDP-N-acetyl-alpha-D-galactosamine:polypeptide N-acetylgalactosaminyltransferase-like 6)
- Gda (guanine deaminase)
- Glra2 (glycine receptor, alpha 2 subunit)
- Glra3 (glycine receptor, alpha 3 subunit)
- Gpr68 (G protein-coupled receptor 68)
- Guca1b (guanylate cyclase activator 1B)
- Hcn1 (hyperpolarization activated cyclic nucleotide gated potassium channel 1)
- Igdcc4 (immunoglobulin superfamily, DCC subclass, member 4)
- Igfbp6 (insulin-like growth factor binding protein 6)
- Igsf3 (immunoglobulin superfamily, member 3)
- Il13 (interleukin 13)
- Kcng1 (potassium voltage-gated channel, subfamily G, member 1)
- L3mbtl3 (L3MBTL3 histone methyl-lysine binding protein)
- Lingo2 (leucine rich repeat and Ig domain containing 2)
- Lmo1 (LIM domain only 1)
- Magel2 (MAGE family member L2)
- Mboat7 (membrane bound O-acyltransferase domain containing 7)
- Mkx (mohawk homeobox)
- Myo16 (myosin XVI)
- Nell1 (NEL-like 1)
- Neurl1b (neuralized E3 ubiquitin protein ligase 1B)
- Ngb (neuroglobin)
- Nmu (neuromedin U)
- Npnt (nephronectin)
- Ntng1 (netrin G1)
- Oca2 (oculocutaneous albinism II)
- Opn3 (opsin 3)
- Pcdh11x (protocadherin 11 X-linked)
- Prkg1 (protein kinase, cGMP-dependent, type I)
- Prkg2 (protein kinase, cGMP-dependent, type II)
- Prok2 (prokineticin 2)
- Prss12 (serine protease 12 neurotrypsin (motopsin))
- Pttg1 (pituitary tumor-transforming gene 1)
- Rgr (retinal G protein coupled receptor)
- Rgs6 (regulator of G-protein signaling 6)
- Rnd3 (Rho family GTPase 3)
- Rprm (reprimo, TP53 dependent G2 arrest mediator candidate)
- Rxfp2 (relaxin/insulin-like family peptide receptor 2)
- Samd3 (sterile alpha motif domain containing 3)
- Scgn (secretagogin, EF-hand calcium binding protein)
- Sema3e (sema domain, immunoglobulin domain (Ig), short basic domain, secreted, (semaphorin) 3E)
- Slc17a6 (solute carrier family 17 (sodium-dependent inorganic phosphate cotransporter), member 6)
- Slc24a4 (solute carrier family 24 (sodium/potassium/calcium exchanger), member 4)
- Slc26a11 (solute carrier family 26, member 11)
- Slc27a2 (solute carrier family 27 (fatty acid transporter), member 2)
- Slc44a5 (solute carrier family 44, member 5)
- Slc6a11 (solute carrier family 6 (neurotransmitter transporter, GABA), member 11)
- Sln (sarcolipin)
- Smco4 (single-pass membrane protein with coiled-coil domains 4)
- Sstr1 (somatostatin receptor 1)
- St6galnac5 (ST6 (alpha-N-acetyl-neuraminyl-2,3-beta-galactosyl-1,3)-N-acetylgalactosaminide alpha-2,6-sialyltransferase 5)
- Stat4 (signal transducer and activator of transcription 4)
- Sulf1 (sulfatase 1)
- Syt10 (synaptotagmin X)
- Tmem215 (transmembrane protein 215)
- Tshz2 (teashirt zinc finger family member 2)
- Txlnb (taxilin beta)
- Ube2ql1 (ubiquitin-conjugating enzyme E2Q family-like 1)
- Unc5d (unc-5 netrin receptor D)
- Upp2 (uridine phosphorylase 2)
- Vsnl1 (visinin-like 1)
- Vstm2a (V-set and transmembrane domain containing 2A)
- Vwc2l (von Willebrand factor C domain-containing protein 2-like)
- Wnt3 (WNT family member 3)
- Wnt3a (WNT family member 3A)
- Wnt4 (WNT family member 4)

Gene list: Markers Of Nucleus Accumbens In Striatum PMID22996553
Study: PMID:22996553
